# LJP007 HA1E 24H-HG-9-91-01-3.33

Organism: Homo sapiens
Source: Enrichr library LINCS L1000 Chem Pert
Set type: genes differentially expressed after treatment with a drug or compound
Resource: https://clue.io/

Up-regulated or higher (92):
- AKR7A2 (aldo-keto reductase family 7 member A2)
- ANOS1 (anosmin 1)
- AQP3 (aquaporin 3 (Gill blood group))
- ASPN (asporin)
- BEX4 (brain expressed X-linked 4)
- BST2 (bone marrow stromal cell antigen 2)
- BTG2 (BTG anti-proliferation factor 2)
- C1R (complement C1r)
- CAMK2N1 (calcium/calmodulin dependent protein kinase II inhibitor 1)
- CASP1 (caspase 1)
- CCNE2 (cyclin E2)
- CHI3L1 (chitinase 3 like 1)
- CTDSPL (CTD small phosphatase like)
- CXADR (CXADR cell adhesion molecule)
- CYP4B1 (cytochrome P450 family 4 subfamily B member 1)
- DDIT4 (DNA damage inducible transcript 4)
- DDX17 (DEAD-box helicase 17)
- DLG5 (discs large MAGUK scaffold protein 5)
- EMP2 (epithelial membrane protein 2)
- ENOSF1 (enolase superfamily member 1)
- ENTPD1 (ectonucleoside triphosphate diphosphohydrolase 1)
- FBLN1 (fibulin 1)
- FLRT3 (fibronectin leucine rich transmembrane protein 3)
- FRY (FRY microtubule binding protein)
- GAS1 (growth arrest specific 1)
- GATA3 (GATA binding protein 3)
- GBP2 (guanylate binding protein 2)
- GDF15 (growth differentiation factor 15)
- GPM6A (glycoprotein M6A)
- GPNMB (glycoprotein nmb)
- GSDME (gasdermin E)
- GSTM3 (glutathione S-transferase mu 3)
- HERC6 (HECT and RLD domain containing E3 ubiquitin protein ligase family member 6)
- HPGD (15-hydroxyprostaglandin dehydrogenase)
- ID1 (inhibitor of DNA binding 1)
- ID4 (inhibitor of DNA binding 4)
- IFI44L (interferon induced protein 44 like)
- IFI6 (interferon alpha inducible protein 6)
- IFIT1 (interferon induced protein with tetratricopeptide repeats 1)
- IFIT3 (interferon induced protein with tetratricopeptide repeats 3)
- IFITM1 (interferon induced transmembrane protein 1)
- IRF9 (interferon regulatory factor 9)
- ISG15 (ISG15 ubiquitin like modifier)
- KAZN (kazrin, periplakin interacting protein)
- KRT13 (keratin 13)
- KRT8 (keratin 8)
- LAMP3 (lysosome associated membrane protein 3)
- LAPTM4B (lysosomal protein transmembrane 4 beta)
- LIMCH1 (LIM and calponin homology domains 1)
- LITAF (lipopolysaccharide induced TNF factor)
- LXN (latexin)
- MAN1C1 (mannosidase alpha class 1C member 1)
- MAP3K5 (mitogen-activated protein kinase kinase kinase 5)
- MEIS1 (Meis homeobox 1)
- MX1 (MX dynamin like GTPase 1)
- MXRA5 (matrix remodeling associated 5)
- MYH10 (myosin heavy chain 10)
- NRIP1 (nuclear receptor interacting protein 1)
- OAS1 (2'-5'-oligoadenylate synthetase 1)
- PAX8 (paired box 8)
- PBX1 (PBX homeobox 1)
- PCDH7 (protocadherin 7)
- PFKM (phosphofructokinase, muscle)
- PHGDH (phosphoglycerate dehydrogenase)
- PPIC (peptidylprolyl isomerase C)
- PRDX2 (peroxiredoxin 2)
- PRKCI (protein kinase C iota)
- PTGDS (prostaglandin D2 synthase)
- PTGIS (prostaglandin I2 synthase)
- RAB31 (RAB31, member RAS oncogene family)
- RGS2 (regulator of G protein signaling 2)
- ROBO1 (roundabout guidance receptor 1)
- RTN2 (reticulon 2)
- SCNN1A (sodium channel epithelial 1 subunit alpha)
- SCPEP1 (serine carboxypeptidase 1)
- SEL1L3 (SEL1L family member 3)
- SFN (stratifin)
- SLIT2 (slit guidance ligand 2)
- SLPI (secretory leukocyte peptidase inhibitor)
- SPON1 (spondin 1)
- SPON2 (spondin 2)
- STON1 (stonin 1)
- SYNE2 (spectrin repeat containing nuclear envelope protein 2)
- TACSTD2 (tumor associated calcium signal transducer 2)
- TMSB15A (thymosin beta 15A)
- TNFSF10 (TNF superfamily member 10)
- TPD52 (tumor protein D52)
- TTC3 (tetratricopeptide repeat domain 3)
- UCP2 (uncoupling protein 2)
- ZC3HAV1 (zinc finger CCCH-type containing, antiviral 1)
- ZFPM2 (zinc finger protein, FOG family member 2)
- ZNF331 (zinc finger protein 331)

Down-regulated or lower (54):
LTF, ALB, IER3, TCF4, TPM1, ELK3, SERPINE1, CXCL12, GRB10, CD200, HMGCS2, ANGPTL4, PRSS23, LOX, RASA1, HOXB7, FABP7, UAP1, DDX10, HMOX1, TFF3, CCND1, PSME4, PLAGL1, ITGA5,
HAPLN1, SUB1, FOSL1, RRAS2, CA1, EIF5, FZD7, TGFBI, BNIP3, IGFBP3, BNIP3L, SMURF2, CCNB2, HOXC6, HBD, DKK1, ECI2, NEK7, APOD, POPDC3, SERPINA3, HSP90AA1, STC2, NRN1, GADD45B,
SERPINB2, FOXD1, HMGA2, UGT2B28
